BRD-K72895815_-666_MCF7_6.0_h_10.0_um
Homo sapiens, Harmonizome dataset LINCS L1000 CMAP Signatures of Differentially Expressed Genes for Small Molecules

Set type: small molecule perturbation
Association: gene-small molecule associations by differential expression of gene following small molecule perturbation
Measurement: gene expression by L1000 assay

Increased expression (103):
1060P11.3, ABCC1, ABHD4, ADM, AGO2, AKR1B1, AKR1C1, AKR1C2, AKR1C3, ALDH1A1, ALDH1A3, ANXA1, ATP2B1, BMP6, CCL5, CEMIP2, CHAC1, CHI3L1, CSTB, CXCL8, DDIT3, DKK1, DNAJB1, DUSP4, DUSP5,
DUSP6, EGR1, EGR3, EIF5, ELF3, EML3, EMP1, FADS1, FASN, FGF2, FOSL1, FOSL2, G6PD, GABARAPL1, GABRP, GCLC, GCLM, GDF15, GNLY, GZMA, GZMH, HBEGF, HMGA1, HMOX1, HSPA1A,
HSPA6, ID4, IER3, INSIG1, ISG20, JAG1, KLF4, KLRK1, KYNU, LDLR, LMO4, MAFF, MAST4, MCL1, ME1, NTRK2, NTS, PENK, PGD, PHLDA2, PIR, PLAUR, PLCB1, PLEC, PLPP3,
PRF1, PRKACB, QPCT, RND3, RPS4Y1, S100P, SAT1, SCD, SLC2A6, SLC7A11, SMAD3, SMOX, SOX9, SRC, STEAP1, TALDO1, TM4SF1, TNFAIP2, TRBC1, TRD, TRIB1, TSKU, TUBB2A, TXNRD1, UCHL1,
VEGFA, WIF1, ZFAND5

Decreased expression (41):
- A2M (alpha-2-macroglobulin)
- ADCY9 (adenylate cyclase 9)
- ADGRF5 (adhesion G protein-coupled receptor F5)
- AEBP1 (AE binding protein 1)
- AGT (angiotensinogen)
- ARHGDIB (Rho GDP dissociation inhibitor beta)
- ASPN (asporin)
- BMI1 (BMI1 proto-oncogene, polycomb ring finger)
- C3 (complement C3)
- C7 (complement C7)
- CD24 (CD24 molecule)
- CPE (carboxypeptidase E)
- CRABP2 (cellular retinoic acid binding protein 2)
- DCPH1 (damage control phosphatase 1)
- ENOPH1 (enolase-phosphatase 1)
- ESR1 (estrogen receptor 1)
- FILIP1L (filamin A interacting protein 1 like)
- GAS1 (growth arrest specific 1)
- HLA-DQA1 (major histocompatibility complex, class II, DQ alpha 1)
- HP (haptoglobin)
- IGFBP5 (insulin like growth factor binding protein 5)
- MAPT (microtubule associated protein tau)
- MGP (matrix Gla protein)
- MXRA5 (matrix remodeling associated 5)
- MYH10 (myosin heavy chain 10)
- NFIB (nuclear factor I B)
- NR2F2 (nuclear receptor subfamily 2 group F member 2)
- NRIP1 (nuclear receptor interacting protein 1)
- PDLIM3 (PDZ and LIM domain 3)
- PEG10 (paternally expressed 10)
- PIK3R3 (phosphoinositide-3-kinase regulatory subunit 3)
- PLN (phospholamban)
- PRR15L (proline rich 15 like)
- PXDN (peroxidasin)
- RPL31 (ribosomal protein L31)
- SDC2 (syndecan 2)
- SERPINF1 (serpin family F member 1)
- SUB1 (SUB1 regulator of transcription)
- TBC1D9 (TBC1 domain family member 9)
- TNNT1 (troponin T1, slow skeletal type)
- YME1L1 (YME1 like 1 ATPase)
